Organism: Homo sapiens
Source: Enrichr library L1000 Kinase and GPCR Perturbations
Set type: genes differentially expressed after knockdown, knockout, mutation or overexpression of the named gene
Resource: https://clue.io/

Up-regulated or higher (300):
PCDHB17P, KLF12, RADX, NUDT7, MAGEB4, MYT1L, RNF2, SLC18A3, MYCN, RO60, LOC257152, FCGR1A, TREM1, RBM17, MZF1, SH3GLB1, CCL8, PCDHA2, TONSL, TRPC3, CTRL, RPS18, MYL10, WSCD2, CERNA1,
TMOD2, ZC3H7B, ADAM18, HCN2, GIT2, CMKLR1, CES3, MGC4859, WDR41, AMELX, ATP2B3, TRAIP, KCNK10, FOXN3-AS2, GJA4, CASP2, CCDC30, RAP1GAP2, AVPR1A, CACNA1G, ANKS1B, FAM13C, PCDHGB6, CST5, RAX,
KCNC2, NDST4, ESRRG, NAG18, BTN2A3P, RAB9BP1, RPGRIP1, KCNK15, SLC5A7, PCDHGA11, ALX4, UCHL5, ITGB1, CASP5, SOCS7, HTR2C, LOC441204, GRIK2, ZNF137P, ARHGEF15, TPT1, CTCF, GUCY2C, LOC100131510, EFNB1,
TOPBP1, PSORS1C1, SPACA1, KIAA0513, UNC5C, PCCA, IFNW1, ADGRB3, GIP, CORO7, PCDH11X, PPP1R3C, SUV39H2, HCG4B, PAX3, IFNA5, GFM1, ZNF287, XYLB, AVPR2, GRIA1, UPF3A, MYO1C, NR0B2, TEX41,
LOC1720, DRD3, URB1, CHRNA2, MGAT3, PDIA2, PEX5L, GHRH, RAB40AL, NPVF, MYO7A, ZNF221, CDKL1, L3MBTL1, PIEZO2, KRT19P2, PAX4, TRPV5, MRPS11, HCG9, ADARB1, LARP7, IGSF9B, FXR1, IL17A,
KCNV2, KCNK13, PCDHGA3, PKDREJ, ADRA1A, SYT12, OR7A10, MAD2L1BP, TRIM15, SLC25A30, VIPR2, HYDIN, S100A12, DIAPH2-AS1, OR11A1, NGF, OTULINL, PTPRJ, BMPR2, TBR1, ZNF80, KCNA10, SNCG, TLX2, PCLO,
NOX3, EXO5, ACTL7B, BRD7, TSBP1, SYN3, TAS2R14, INSM1, SIRT7, BTF3P11, OR2F2, CSNK1E, SPIDR, PQBP1, AP4E1, CTAGE1, TAS2R4, GRIK1, ZNF214, OR7E87P, CNGA3, LCOR, KLF17P1, DLGAP2, IL17B,
SLCO1A2, MYO7B, PIBF1, C1orf115, ZNF141, IMPG1, FZD3, GPR45, CIITA, LAMB4, TEX15, MGC13053, SERPINI1, FAM76A, OR1E1, APOO, NYX, ESRP1, RMDN3, SLITRK3, SMG7-AS1, RNF32, BEGAIN, MORC1, EXTL1,
CDH8, TMEM135, MTNR1A, SMIM8, SOX5, MC3R, XRCC6, F2RL3, SPATA1, SCO2, HRH4, ANKRD40CL, OR2J2, NPY2R, ZNF407, SOCS3, MMP15, KIF22, GRM8, PRDM9, LOC100294145, GDF9, AGAP2, IFT54, QTGAL,
KPNA5, SUMO3, DNAJC28, TMEM209, MUC6, DCLK2, ZNF696, SLC2A4, NAIP, DNAJC7, CNGB1, ZNF304, RAB40A, DKFZP434C153, TACR1, LRFN4, KCNH4, GSDMB, PCNX2, HOXD1, ENTREP1, GOLGA6A, KLHDC8A, SPAM1, ASIC2,
RPS23, MAGEB3, ZFHX2, LFNG, FIG4, NEURL1, UBA6, SDC2, FER1L4, TSPO2, FGF20, CCDC33, THAP9, ZNF562, TAC3, PLA2R1, MSI1, HOXB9, ASMTL-AS1, MATN1, HCN4, PDX1, SLC6A11, HEXA-AS1, MRAS,
SOX21, KLHL9, PURG, SLC39A9, RBL2, KNOP1, OPRM1, JHY, ZMAT5, OR1A2, TRIM26, EPHA5, NUP50, TAB1, CEACAM21, PKD1L1-AS1, WIZ, ICE2, P2RY6, GNGT1, FAM90A1, KAT8, GAP43, TAF1B, GAPDH

Down-regulated or lower (300):
SLC2A6, SPON2, KIR2DL1, LMAN1L, MMP27, RRH, MYOC, RPL14, MYF5, BLTP2, P3H2, MUC3A, KCTD2, ZNF783, PHB2, MGST3, HS1BP3, PSMB6, MYF6, CDKN2A, ASIC3, ESYT1, PRKCA, SMARCB1, GRTP1,
MORF4L2, COQ3, SCLY, SVIL, TUBB6, RPSA, PCYT1A, TPI1, FGF18, ZDHHC4, CDCA8, RPL7A, RNF38, FKBP4, NKX6-1, KSR1, APOOL, PTBP3, VPS39, ASAP3, CHST12, PUS7, PCNA, OGFOD2, SGCA,
CLIP1, VEGFB, MSN, MOS, ZHX3, TRDN, ACTR1A, BECN1, SSTR1, QRICH1, LOC100287590, OR10C1, H4C11, LMO1, KIR2DS5, WASF2, CCSER2, GPR107, HRC, SAR1A, STK16, TSC2, SERPINH1, STAMBP, CIAO3,
SLC16A8, TELO2, PLEKHO1, TACC1, BAZ2B, OXSM, ZNF771, IRF2BP1, CDKL5, ZZEF1, LIG3, HOXC11, THEM6, AVEN, TRAV8-3, DDAH1, PFKFB4, GJB3, CLUHP3, ARHGDIB, SLC35F6, CYP2C19, PCNT, DCAF8, CCN2,
RDH8, MAPK9, SCGB2A1, NCAPD3, IGBP1, TEDAR, PRODH2, SLC14A2, RND3, EYA3, SMG6, CALR, ILK, APPL2, CRYBG1, NCLN, SLC17A1, USF2, DUSP11, IL17RC, H2BC14, KRT36, TRAF2, CMAS, UBE2J1,
NRL, CRYBA1, GTF2E1, ETNK1, NPPC, KAT6A, HEBP2, ORC5, HAS2, AMIGO2, ZNF211, UTP11, NAA80, PXDN, QPCT, C16orf95, USP5, NECTIN1, ING1, ARL3, MRPL4, FBXL18, TAFAZZIN, RPS13, GOLGA2,
POLR2L, SEC24C, CD160, KANK1, ARIH2, WNT4, TP53I11, HOXB2, FTSJ1, PDLIM7, GPT, PUF60, POLL, CCL27, LOC79999, BCL9, SDC4, CALCOCO1, PRSS22, SPHK2, DOK5, CAPZB, PTMA, APPBP2, PTMS,
ULBP1, ITSN1, KRTAP5-9, IRF2, ACADVL, MSL1, RBM28, MGAT1, UCP3, AGFG2, NDE1, FOXN1, MCM2, NABP2, ARHGEF5, MC5R, KDM8, GUCY2D, NIN, CLINT1, ATP2C1, RPL39L, LRRFIP2, PEX14, FGF6,
MTMR3, BLOC1S1, WWC3, PFN1, CLTA, DARS2, MEST, CD63, PRRG2, CRYM, U2AF2, ASRGL1, FSD1, GHR, TSPAN4, APEH, POLR3F, XPNPEP3, ZNF91, MID1IP1, FGF3, TYK2, CACNB1, TRBV10-2, CASKIN2,
ACAA1, CLTB, ANGPT4, TSR3, DRC11, SACM1L, NPTX2, KCNMB1, AMELY, PAGE4, GMPS, KMT5A, DCAF11, RPL11, NRF1, HIF1A, PPIB, ST8SIA2, ITGA3, MT2A, FAM86C1P, TTLL4, GSTT1, ACP2, FAIM2,
B4GALT7, PTPA, FLJ11710, CHRNE, ATP1A1, PLIN3, DZIP3, TULP4, SHMT1, PNPLA2, SLC39A2, GIGYF2, SIPA1, CAPN7, DNM1, ZNF532, NPRL3, WAS, VOPP1, FASTK, LIPG, YKT6, KIF14, LARGE1, TIMELESS,
ZWINT, IGHV5-78, GRM6, INO80B, PHLDB1, PHOX2A, CMPK1, CCN1, UBE4B, TAF13, VIM, SLURP1, CRYZ, GYG1, ADRM1, PLA2G2E, BTBD7, DALRD3, HNF1B, COPB2, FOXM1, TRAPPC4, CT55, RPL24, HAND1

Gene list: MAPK9 knockdown 96h HA1E
